Organism: Homo sapiens
Source: CM4AI KOLF21J CRISPRi Gene Perturbation Atlas, Harmonizome

Up-regulated genes (293):
ARSB, HLA-DPB1, PROC, VSTM4, CYB5R5, TRPC6, SYT15B, GRIN3B, TMCC2, DCAF12L2, SPDEF, NICN1, VSIG1, OPRM1, PLPPR4, PTGER2, MYMX, CPTP, SPX, TMEM130, CRB3, MAMDC4, TIE1, CCDC83, MIEF2,
SAMD11, NHLH1, LOC124904542, CA7, RPL32, CD101, CPNE2, DLEC1, SEPTIN4, POMC, THEM6, SNX15, ACE2, PKP1, ICA1, GLB1L2, ANKRD7, KCNE3, CCDC166, SPRR1B, RGPD6, LDHAL6A, HAX1, CTHRC1, ZMYM1,
HAS2, PFKFB1, ETV7, CLEC4C, SPATA17, CCDC163, PNPLA3, SNAI1, TNFRSF6B, LHX8, PF4, FRMPD2, RNF32, FKBP1A, FMO5, C9orf153, CARMIL3, CPEB1, FAM86B1, ADAMTSL3, AGER, IRGM, ZDHHC17, FNDC9, TNFSF10,
LRIT3, LIM2, UPK3B, RTL9, SMAD7, GRIN1, GPR18, TMEM42, ZNF396, ZNF816, VNN2, SHBG, SPTLC3, CD248, RBM4B, SMG1, PHF24, HTATSF1, OR2H2, RDH12, NPB, OXA1L, GHR, ZNF524, RIMBP2,
DECR1, SMAD9, PIK3C2G, HCN3, FAM216B, DUSP26, C10orf95, MAGEL2, PRG2, HAPLN2, PLCZ1, TRPV2, C8orf82, GFOD1, MTFR1L, TECTB, HCLS1, KRT7, PLA2G4A, IGIP, SLC35A4, HYAL3, GPX2, FAM219A, CCDC78,
RTL5, BNC1, MYH15, KCNN4, ENPP2, PLVAP, OPN1SW, CATSPERD, ICAM5, MRGPRF, ZNF408, PDZRN4, NCCRP1, DISP2, GLIPR1L1, TP53I11, TWIST2, RHCG, CEACAM19, PHLDA1, KRTAP5-11, KISS1, CLDN3, SV2B, ACSBG2,
APCDD1, CCDC177, CDKN2D, CACNA1E, ARHGEF16, C1orf232, VMAC, PITX3, IRX3, SLC7A2, OTUD4, BCL2L10, VASH1, P3H2, SH2D4B, SRCIN1, RNFT1, CDON, CCDC71, EREG, ADAM8, PEBP4, CRACR2A, ZNF319, APOBEC3G,
NCDN, SPMAP1, MUC1, OR14A16, MSX1, HSBP1L1, TMEM229B, SGCG, EBF1, SLC16A8, BTLA, ABCG2, FBXO4, SCIN, CCDC121, ADAM12, ZNF665, MAP10, ZNF823, TMEM54, DNAH10, TMEM102, CCDC71L, LOC730098, SLC10A1,
CELSR3, FAM169A, RELT, ERMN, NPIPA7, SYNE3, CNTN3, ADGRD2, DCAF12L1, CDH22, HAGHL, SLC45A1, GRHL3, VWA5B1, LINC02798, TKTL1, F2RL2, FCGR2A, TMPRSS11F, TCEA3, ANKRD63, FN3KRP, ABCD1, ZKSCAN4, CPNE5,
UBE2U, SMOC1, DSN1, CDHR1, EQTN, STX10, TNFSF4, TBL2, TOMM40L, KCNJ8, COX8C, CLDN16, ELF3, FLNC, CPT1A, OARD1, PKHD1L1, ACTRT3, ANXA8, IPCEF1, SLCO1C1, FGF23, LRRC19, SETD7, CNTFR,
PTGDR, DPP10, CCNK, HAPLN4, NOXO1, ZNF441, EMILIN2, GAD1, MDH1B, SAMD4A, KLHL32, RFX7, LCP2, GML, CDH9, VSTM2L, MYH2, ELAPOR1, OTOA, FMO1, ALS2CL, ITM2A, CDH10, UQCRHL, ARSA,
PGAP3, STAR, FCGBP, PDE1B, NUDT14, SPATC1, FBXO43, OR56B2, HAS1, EDN1, SSTR1, C2, IKBKB, FTCD, CCDC124, RBM44, CRX, NFAM1

Silenced gene: RPS8
